Organism: Rattus norvegicus
Source: Enrichr library DrugMatrix
Set type: genes differentially expressed in rat or human cells and tissues after a compound
Resource: https://ntp.niehs.nih.gov/drugmatrix/

Up-regulated or higher (323):
Acp5, Acta1, Acyp1, Adam10, Adgre5, Aif1, Alad, Alas2, Alox15, Alox5ap, Anapc15, Anp32e, Apeh, Apoa1, Apoe, Araf, ARD1, Arf5, Asic3, Asns, Atosb, Atp1a3, Atp1b3, Atp5f1d, Atp5mc2,
Atp5pb, Atp5po, Atp6v1c1, Banf1, Bcas2, Bloc1s2, Brd2, Bri3, Bsdc1, C1qa, C1qb, C1qc, Canx, Capn15, Ccng1, Cd320, Cd36, Cd47, Cd53, Cd63, Cd74, Cdc25b, Cdc42, Cdr2, Cish,
Clcn1, Clybl, Cndp1, Cnot8, Cnpy3, Coa5, Copz1, Cotl1, Cox7a2l, Cpt1a, Csde1, Ctbp1, Ctcf, Ctdsp1, Ctsd, Ctss, Ctsz, Cxhxorf38, Cyb561a3, Dapk1, Dctpp1, Ddx27, Deaf1, Dek, Dennd4b,
Dhrs1, Dhrs11, Dohh, Dpf1, Dusp2, Dynll1, Eif3g, Eif4e2, Erp29, Exoc3l4, Fam89b, Farsb, Fcgr3a, Fcna, Fech, Fermt3, Fth1, G6pd, Gadd45a, Gar1, Git2, Gpnmb, Grn, Gss, Gsta2,
Gtf2b, Gypc, H1f0, Hacd2, Hal, Hck, Hemgn, Hipk1, Hmgb2, Hmox1, Hnrnpa1, Hnrnpf, Hspa8, Iah1, Ibsp, Id3, Idh3g, Inpp5f, Irf7, Isca1, Isca2, Isy1, Kansl1l, Kansl2, Katnbl1,
Kcna2, Khk, Kifc1, Pnp, Kmt2b, Lamtor1, Larp7, Lars1, Lbr, Ldha, Lgals3bp, LOC641523, LOC685548, Lrba, Lsp1, Maf1, Map2k5, Map3k12, Mbd3, Mgat1, Mgat3, Mgst1, Mkrn1, Mmp2, Mob1a,
Mob2, Mov10, Mpp1, Mrpl10, Mrpl17, Msrb1, Mxd3, Mybl2, Myl11, Myo1g, Nap1l4, Ndufb8, Nedd4, Nlgn2, Npc2, Npm1, Nptxr, Nudt21, Or7a38e, Orm1, P4hb, Padi3, Papss1, Pcna, Pcsk7,
Pdcd6ip, Pdlim5, Pgap6, Pgls, Phospho1, Pkd2, Pklr, Plac8, Pld2, Pnrc2, Pole4, Polr2c, Ppm1a, Ppm1b, Ppp1ca, Ppp1cc, Ppp1r18, Ppp2r1b, Ppp4r3a, Prdx1, Prdx2, Prelid1, Prf1, Prg2, Prph,
Psma1, Psma6, Psmb10, Psmb7, Psmc1, Psmc5, Psmd11, Psmd13, Psmd3, Psmd4, Psme1, Ptp4a3, Ptpn7, Pttg1ip, Rab11b, Rai14, Raly, Rapsn, Rbm3, Rfwd3, RGD1561181, Rgr, Rgs19, Rheb, Rhoc,
Rhog, Rmnd5a, Rnf10, Rnf114, Rnf5, Rnh1, Rpl10a, Rpl12, Rpl39, Rpl6, Rps10, Rps17, Rps19, Rps20, Rraga, Rrp7a, Rsad2, RT1-Da, S100a9, Samm50, Sars1, Scn4a, Scoc, Selenop, Septin1,
Serp1, Serpina3m, Serpini2, Sert1, Setd1a, Sft2d1, Slc14a1, Slc16a1, Slc25a21, Slc25a3, Slc3a2, Slc4a1, Slc6a18, Slc7a7, Slc7a9, Slpi, Smad5, Smc3, Smco4, Smim14, Snrpa, Snx3, Sparc, Spc24, Spp1,
Srm, Srrm1, Srsf11, Srsf5, Ssrp1, Stat2, Stmp1, Stx1b, Sumo3, Supt16h, Syk, Taldo1, Thpol1, Timm23, Tk1, Tle5, Tmbim6, Tmem14c, Tmem176a, Tmem256, Tmem41a, Tmpo, Tnf, Tnni2, Tpt1,
Trak2, Trim28, Trir, Ttc1, Tubb4b, Tubb5, Tyms, Tyrobp, Ube2l6, Ubqln1, Ubqln4, Ucp2, Usp2, Usp5, Usp7, Vcam1, Vps29, Vps51, Wbp2, Wdr45, Ypel3, Zfp414, Zranb3

Down-regulated or lower (277):
Lcp2 Sod2 Furin Rmi1 Txn1 Ptpn6 Ankrd10 Psme2 Spop B3GNT1 Psmc2 Zfp36l2 Rps7-ps20 Anxa1 Chchd3 Rpl35a Calm2 Rbm10 Ybx3 Diaph1 Rbbp7 Cbln2 Hmbs Rps15 Cpeb4
Selenoh Fbl Serf2 Tpcn1 Srgn Snrnp27 Fgl2 Hmgb1 Hmga2 Syvn1 Wdr13 Cnot10 Dync1i2 Msl1 Dot1l Lyl1 Tln1 Mmp14 Sptbn1 Ggh Brk1 Rps8 C1h9orf40 Usp33 Tmem183a
Pecr Smap2 Rpsa Lcn2 Hmgn1 Kdelr2 Pts Rab6a Snw1 Pcbp1 Haus4 Ap1s2 Nme2 Nfe2 Pacc1 Tcp1 Hnrnpm Cdca4 Rps3a Rps11 Gripap1 Sertad2 Sdcbp Snrpel1 Dnajc9
Serbp1 Dstn Sfpq Usp32 Tardbp Xpo1 Cdipt Ube2b Tuba1b LOC366772 Bpgm Rasa3 Arl6ip5 Trpm7 Sh3bgrl3 Gda H2ax St3gal5 Cd44 Mier1 Clk3 Rpia Ubl3 Npy Macroh2a1
Tbce Tm9sf1 LOC120102456 Slc38a2 Pan3 Os9 Ypel4 Nxt1 Atp5f1c Nup210 Arl8b Lcp1 Snx5 Cdc50a Atp5mf Rpl23 Ceacam1 Tnfsf13 Tsc22d4 Itpa Rnaset2 Wdr1 Ndufb7 Ldhal1 Nup107
Mif Luc7l2 Fhl1 Uhrf2 Rac1 Glul Cic F5 Tfrc Cxcl12 Ptpn11 S100a4 Topbp1 Rilpl2 Uba2 Myh9 Atp6ap2 Copb2 Vwf Zfand6 Memo1 Nedd4l Dalrd3 Eif5b-ps1 Vdac3
Selenof Igfbp5 Ltap1 Cr1l Eif5 Tacc3 Rnpep LOC690109 Top1 Gmfg Kif15 Rbm39 Cltc Stmn1 Ca2 Mthfd2 Adsl Septin5 Atp5mc1 Rpl29 Tmem50a Rpl32 Ilk Brox Psmb4
Coxfa4l3 Clta Fcnb Hypk Trappc13 Pon2 Rab11a Hopx Jchain Uqcrh Tgoln2 Stt3b Kel Krcc1 Use1 Ube2j2 Tspan3 Ptcd3 Fbxw5 Mta2 Hnrnpu Ece1 Rsrc2 Fgf9 Tagln2
Cenpt Eef1b2 Ewsr1 Cdkn2c Rfc1 Ran Eri1 Mrfap1 Rbm8a Dnmt1 Rack1 Urod Rnf130 Lyz2 Guk1 Tmed9 Son Mmp9 Zfp638 Ifngr1 Arrb2 Hnrnpk Irak1 Marchf6 Arhgef3
Popdc2 Mxd4 Atp6v1a Slc30a9 Tcp11l2 Micos10 Pdlim1 Usp14 Snrpb Xpo7 Cdv3l1 Ip6k1 Rbpms2 Dhx38 Cox5a Lig4 Tacr1 Ndufa5 Ankrd13c Mki67 Prr13 Ndufa3 Rps6 Bcap31 H2az2
HIAT1 Chordc1 Cfl1 Atp2b1 Fem1b Lgalsl Ncapd2 Hspa5 Zc3h15-ps3 Tmcc2 Rsbn1 Ddx39a Atp5f1a Lgals3 Skap2 Akap17a Cavin2 Flna Tmed7 Med24 Fam120a Stk10 Mrpl53 Trim27 Auh
Hp Msl2

Gene set: Cyclosporin A-350 mg/kg in Corn Oil-Rat-Bone marrow-1d
